Organism: Homo sapiens
Source: Harmonizome dataset CMAP Signatures of Differentially Expressed Genes for Small Molecules
Set type: small molecule perturbation
Association: gene-small molecule associations by differential expression of gene following small molecule perturbation
Measurement: gene expression by microarray

Increased expression (98):
HSD17B6, CCNO, CASP3, GPATCH2L, MTMR6, KRAS, DCTN1, IFT122, H2BC4, PTDSS2, INTS6, CLDND1, CA9, LYPD1, CCPG1, CABYR, NXT2, NFKBIE, ACTR8, MICAL2, FLJ21369, SLC16A10, CTNS, BAHD1, ADTRP,
CC2D1A, F2R, RGS2, OVOL2, SEMA4A, HPS1, RCBTB1, CASP2, TWF2, QKI, C10orf88, AAGAB, FLT4, TNFRSF10B, ARAP2, CDKL3, THAP1, PMS2P2, KCNK12, TRAF3IP2, PRRG1, TRPM4, CHRNB1, DOK4, IL17RA,
THAP3, PDE6B, SDC2, COPS8, CDC14B, TTBK2, CCDC186, MAP3K1, RCAN1, ZNF573, TMEM212, PAOX, TEX261, RPS6KA5, PIBF1, GIT2, ADAM17, INHBA, CACFD1, SOD2, ADAM10, TEP1, SP100, LGALS8, CLASP2,
MBNL2, ZFP36L2, CNNM2, GNB1L, SLC35A2, RPS3A, SOX4, KCNMA1, ANXA2P3, RTN2, MSR1, INPP4A, SEMA4D, TGFB1I1, SPRED2, USP12, SMG6, SOCS1, AKR1C2, RRN3P1, PPIL2, ARHGDIB, NDE1

Decreased expression (99):
- ABCC2 (ATP binding cassette subfamily C member 2)
- ACVR2B (activin A receptor type 2B)
- AFAP1 (actin filament associated protein 1)
- AKR1C3 (aldo-keto reductase family 1 member C3)
- ARID3A (AT-rich interaction domain 3A)
- ARSB (arylsulfatase B)
- ASAP1-IT1 (ASAP1 intronic transcript 1)
- BCL9 (BCL9 transcription coactivator)
- BICRA (BRD4 interacting chromatin remodeling complex associated protein)
- BMP4 (bone morphogenetic protein 4)
- C11orf68 (chromosome 11 open reading frame 68)
- C14orf132 (chromosome 14 open reading frame 132)
- CAPN15 (calpain 15)
- CCDC85C (coiled-coil domain containing 85C)
- CFD (complement factor D)
- CGA (glycoprotein hormones, alpha polypeptide)
- CNR2 (cannabinoid receptor 2)
- CRABP1 (cellular retinoic acid binding protein 1)
- CUEDC1 (CUE domain containing 1)
- CYP1A1 (cytochrome P450 family 1 subfamily A member 1)
- DAPP1 (dual adaptor of phosphotyrosine and 3-phosphoinositides 1)
- DET1 (DET1 partner of COP1 E3 ubiquitin ligase)
- EPB41L5 (erythrocyte membrane protein band 4.1 like 5)
- EPHA2 (EPH receptor A2)
- FLCN (folliculin)
- FMO4 (flavin containing dimethylaniline monoxygenase 4)
- FSD1 (fibronectin type III and SPRY domain containing 1)
- GAN (gigaxonin)
- GIT1 (GIT ArfGAP 1)
- GRB7 (growth factor receptor bound protein 7)
- GSTM2 (glutathione S-transferase mu 2)
- GTF2A1 (general transcription factor IIA subunit 1)
- GUCY1B2 (guanylate cyclase 1 soluble subunit beta 2 (pseudogene))
- H2AC13 (H2A clustered histone 13)
- H2AC14 (H2A clustered histone 14)
- IDI2-AS1 (IDI2 antisense RNA 1)
- IFT70A (intraflagellar transport 70A)
- IPO8 (importin 8)
- JMJD4 (jumonji domain containing 4)
- KLK5 (kallikrein related peptidase 5)
- LGALS4 (galectin 4)
- LRP3 (LDL receptor related protein 3)
- MANBA (mannosidase beta)
- MAP1S (microtubule associated protein 1S)
- MAPKBP1 (mitogen-activated protein kinase binding protein 1)
- MED15 (mediator complex subunit 15)
- MTERF1 (mitochondrial transcription termination factor 1)
- NDRG1 (N-myc downstream regulated 1)
- NES (nestin)
- NRGN (neurogranin)
- OAS3 (2'-5'-oligoadenylate synthetase 3)
- OPA3 (outer mitochondrial membrane lipid metabolism regulator OPA3)
- PAIP2B (poly(A) binding protein interacting protein 2B)
- PAQR6 (progestin and adipoQ receptor family member 6)
- PARD6A (par-6 family cell polarity regulator alpha)
- PCSK7 (proprotein convertase subtilisin/kexin type 7)
- PDK1 (pyruvate dehydrogenase kinase 1)
- PECR (peroxisomal trans-2-enoyl-CoA reductase)
- PEX26 (peroxisomal biogenesis factor 26)
- PGPEP1 (pyroglutamyl-peptidase I)
- PHC3 (polyhomeotic homolog 3)
- PICK1 (protein interacting with PRKCA 1)
- PIM2 (Pim-2 proto-oncogene, serine/threonine kinase)
- PLEKHO2 (pleckstrin homology domain containing O2)
- POM121 (POM121 transmembrane nucleoporin)
- PPP1R3C (protein phosphatase 1 regulatory subunit 3C)
- PRICKLE3 (prickle planar cell polarity protein 3)
- RPL7A (ribosomal protein L7a)
- SCD5 (stearoyl-CoA desaturase 5)
- SCN1B (sodium voltage-gated channel beta subunit 1)
- SDC3 (syndecan 3)
- SETD1A (SET domain containing 1A, histone lysine methyltransferase)
- SH2B2 (SH2B adaptor protein 2)
- SLC22A14 (solute carrier family 22 member 14)
- SLC35C1 (solute carrier family 35 member C1)
- SLC67A1-AS (SLC67A1 antisense RNA)
- SLC68A1 (solute carrier family 68 member 1)
- SMPD2 (sphingomyelin phosphodiesterase 2)
- SOWAHC (sosondowah ankyrin repeat domain family member C)
- SPAG7 (sperm associated antigen 7)
- SPIDR (scaffold protein involved in DNA repair)
- SPTLC3 (serine palmitoyltransferase long chain base subunit 3)
- SREK1IP1 (SREK1 interacting protein 1)
- ST3GAL5 (ST3 beta-galactoside alpha-2,3-sialyltransferase 5)
- THBS3 (thrombospondin 3)
- TICAM1 (TIR domain containing adaptor molecule 1)
- TMEM53 (transmembrane protein 53)
- UBQLN4 (ubiquilin 4)
- UBTD1 (ubiquitin domain containing 1)
- USP27X (ubiquitin specific peptidase 27 X-linked)
- VPS9D1 (VPS9 domain containing 1)
- WNT1 (Wnt family member 1)
- XK (X-linked Kx blood group antigen, Kell and VPS13A binding protein)
- ZC3H3 (zinc finger CCCH-type containing 3)
- ZFP69B (ZFP69 zinc finger protein B)
- ZNF212 (zinc finger protein 212)
- ZNF250 (zinc finger protein 250)
- ZNF324 (zinc finger protein 324)
- ZNF701 (zinc finger protein 701)

Gene list: sulfamonomethoxine-7200
